Organism: Homo sapiens
Source: Enrichr library L1000 Kinase and GPCR Perturbations
Set type: genes differentially expressed after knockdown, knockout, mutation or overexpression of the named gene
Resource: https://clue.io/

Up-regulated or higher (300):
SMIM14, ARHGEF1, HLA-E, HS3ST1, IDI1, TRPC3, EXTL2, HBQ1, SIRAL2, GIPR, CLCN5, DLAT, LAMA5, DRC9, HSPA9, TADA3, SIKE1, PP14571, SLIT1, AGFG1, COL3A1, ST3GAL5, LOC282997, UBE4A, UPF3A,
WWP2, AAMP, PTDSS2, GIMAP5, POLR2G, PIK3C2G, CCDC7, NEO1, NUDT13, ZNF146, NECTIN2, SNRNP25, IL17A, PNN, PPIP5K1, MFSD11, FBXO22, SARS2, CLUL1, ATXN2, GREB1L, DIMT1, CPN1, GCHFR, GLP1R,
COG7, SLC30A10, SLC27A3, RAP1GAP, GFUS, FMO6P, VARS1, TRPM8, DUT, TOB2, CCNE2, FANCC, PPP1R10, ATP5MC2, TIMM50, ATP6V0B, MTCH2, ITIH3, APPBP2, PIK3R2, ASMT, H4C7, ROPN1B, CNOT6, RNF10,
KIAA0040, G3BP1, FSD1, PER1, PRPF18, ATP5F1C, GPHN, RCC1, TNS4, IRS2, PIGO, CARD8, EMCN, PFDN6, TMEM212, CILK1, RC3H2, PKLR, RALBP1, HOXD11, ARID4B, EXT2, ITGA6, ME1, JAG2,
CTF1, MYH7B, KDM4D, ZIM2, LMBR1L, HAUS2, GON4L, S1PR1, KLHL18, CD59, CCN4, MKS1, PCBD1, HEMK2, NEU2, ZDHHC3, RPL37, RPS15A, SHCBP1L, ANTXR1, TAF4, CCNT1, GSTM4, GRK1, TAF1D,
FTH1P5, PUM3, P2RX2, MTMR10, SMAD6, FAM50B, LINC00597, CEP63, IARS2, ZNF536, CD58, PBX1, OPRM1, AKAP4, ZFP30, FOXA1, CYP2R1, VSIG10, PLA2G2E, BLZF1, TPBG, CRIP2, CRH, XIAP, MAGOH2P,
SLC25A13, TBX4, BMP6, NHERF2, PSAT1, TMEM43, ARL4D, SEPTIN2, ST13, OR7A17, MRPS18C, RUNX1T1, PLGRKT, PKD2L2, TH, DBP, FCGR1BP, GLP2R, AVEN, ZNF318, CTSD, DUOX2, TNFAIP2, GBX1, LRP10,
BCL2L14, TBX2, ADGB, OR1F1, FJX1, ARHGAP26, LMO4, KIF24, TIMM8A, KIAA0232, ANKEF1, FERMT2, PSMB10, H2BC17, ZNF217, LHX1, ULBP2, NNMT, LSS, CALCOCO2, APEX1, PISD, HS3ST3B1, IRGQ, LOC100287590,
ZDHHC18, PTGES2, KCNJ9, ACACA, CDK12, TRPM3, INSIG1, PIP5K1B, TXN, HCG4, PRR4, MYH10, MOSPD3, TAAR5, EVI5, PSG3, EXOC2, PPM1H, LOC399491, UTP14A, GUCY2C, WDR55, CACTIN, CRELD1, FAM106A,
FOXN2, RBM15B, CT62, COX7A2L, PABPN1, DNPEP, UBFD1, THAP12, SELENOF, NDUFS3, LRP4, KIAA1654, CFAP410, COL4A1, CEP104, BICDL1, ZC3H14, CXCL5, PURG, MADD, PNPLA6, CDH9, POMP, GRTP1, XAB2,
HMG20B, BTBD7, LDLR, HRAS, AXIN1, LYL1, SPAG1, ADAM5, SERPINB9, GRP, TIA1, GRHL2, RERE, PODXL2, PSME1, FBXW12, PDHA1, FAM174C, GGA3, LRP6, LOC647070, PVT1, TCHH, PLEK2, COL4A3,
RPS17, CDC73, GATA4, RPS2P45, CCDC87, CEACAM5, SMIM2, SCARB1, OAZ3, AIF1, SH3GL3, SETD6, HIF1A, MAP3K6, SLC35F5, CAVIN2, EOLA1, KCNQ3, PCCB, ST8SIA3, EGLN2, SVEP1, PSMB7, PLP1, HMGCS1

Down-regulated or lower (300):
RPS6KA2, IMPG2, HYDIN, TEF, SIK3, HS6ST1, LCMT1, RXRB, MICU1, SEMA4F, REXO4, GPR173, BPY2, FGF3, CAV3, MAFK, DNAJC16, ZC4H2, LRP1, PLPP3, LRRFIP2, ACAD10, PDE7B, FGF23, SSX5,
DMP1, C10orf88, USP46, RUNX2, SGK2, C1orf50, DNAI4, TMEM74B, GNGT1, NFYC, PRAMEF10, SH2D3C, BCL2L2, SUN1, PFKFB1, TRIM17, ZNF556, E2F4, RORB, IFNAR2, MPRIP, TULP4, CACNA2D3, SHROOM2, PBX2,
BFSP2, IFT122, ATP6V1H, CNDP2, ARHGEF16, ZDHHC17, AMH, DDX43, GPR50, LOC79015, ZP2, SLC5A4, CCDC28B, HCFC1, ZFP36L1, SLC16A10, GDF11, ANXA9, GTPBP10, TP73, PLEKHA8P1, STEAP3, RAPGEF1, C1orf21, ZNF611,
IGF2-AS, NT5E, DUX1, KPNA5, AMPD2, NID2, KTN1, NCKIPSD, KIAA0319L, PKD1, PCDHB1, PCDHB17P, BMP2, MTMR1, SAE1, FAM20B, CTNNA1, LOC729799, CABIN1, CD3D, SULT1E1, CEP112, RHO, TCP10L3, TNFRSF11A,
PPP1R11, WDTC1, NOL6, TMLHE, DMXL2, JRKL, TDP2, POLD1, SP140, CROCCP2, SMG6, PCNX2, TOP1, PPP1R13L, IL36RN, PAX3, SLC38A1, RPS27, CLOCK, ZNF197, FOXE1, GPKOW, LINC01565, DHRS7, SLIT3,
BDKRB1, NDUFA6, CYP20A1, NFX1, GTSE1, ZNF224, SMYD2, NEURL1, OFD1, DAB2, CNR1, PHLPP1, DNMT1, TLR4, BIN2, GREM2, STXBP6, JMJD4, RPS7, C2orf68, HUWE1, G6PC2, CP, PGM5, ASAP3,
ERLIN1, OGFOD1, ZBED5, ABHD6, MSN, LOXL3, GGA1, CS, NPFFR1, ZNF335, ZNF675, HIRIP3, CSF1R, ATP5PB, GALR3, PSMD4, BET1, TROAP, PRLH, EEF1AKMT2, SLC35F6, FASTK, UIMC1, CDX1, DDX23,
TSPAN3, DLEC1, COX10, ADIPOR2, RECK, VOPP1, RBP3, SHISAL1, WWP1, CDCA3, LAD1, CSTF2T, SNX29, TEAD4, FSHR, NAALAD2, HMGXB3, ANGPT4, SHMT2, ADAM22, AP3D1, TMEM51, PCDHGA11, RPS6, ITK,
SEMA7A, VPS33B, BIRC5, ZBTB7A, SNTG2, APOC3, DRD4, CARD10, CREBZF, PIAS3, CIDEA, MPP2, OPRL1, FBXO38, RGL2, ST6GALNAC2, ZNF268, MYH7, DLC1, ZFP36, MEP1B, NDFIP1, SIL1, IREB2, GET3,
FAM153A, NUP214, GOLGA6A, NUS1P3, CHD9, GPATCH3, SEMA6C, BPTF, BMP5, SF3B1, CLN6, HAUS6, GPRASP1, CUBN, CSE1L, SCLY, ZNF419, ZC3H3, PPP1R3C, ZNF839, ABHD8, PCDHGA3, NCOR2, SH3BP1, SYCP2,
AGRN, NTRK3, COLQ, EIF2S2, KLF10, H2BC15, FAM120C, COX17, ATP8B1, NDUFA9, TMEM259, PCYT2, HSPB7, NDUFB3, NUP107, EML1, PIK3C2B, PRDM11, SRRM1, SPTB, ALOXE3, ADARB1, TRAIP, CDC25C, FAM168B,
MUSK, MAPKAPK2, TOP3B, NME3, PEX19, PAPPA2, ABCB11, MCM3AP, MAP3K19, DIPK2B, RXYLT1, LLPH, LOC155060, PACC1, ZNF592, ICOSLG, ZC3H11A, TNR, DCLRE1B, PAM, GDF2, STX18, OVGP1, MAPK8IP3, P2RX3

Gene set: AXL knockdown 96h HCC515
